Organism: Homo sapiens
Source: Enrichr library LINCS L1000 Chem Pert
Set type: genes differentially expressed after treatment with a drug or compound
Resource: https://clue.io/

Up-regulated or higher (28):
INTS9, ATP2B2, CENPN, TIMELESS, PATJ, PSMA7, ZNF821, NRG1, CXCL2, FZD2, ESR1, DNAJA2, GABBR2, LINC03124, AP3S2, GLRX, PPP2R5B, TG, TRIM13, CCND2, CBLL1, BTBD3, XK, NPAS1, HBB,
ACKR4, P4HA2, ALAS1

Down-regulated or lower (48):
- CARMIL1 (capping protein regulator and myosin 1 linker 1)
- DLEC1 (DLEC1 cilia and flagella associated protein)
- UBE3C (ubiquitin protein ligase E3C)
- CDC40 (cell division cycle 40)
- CA4 (carbonic anhydrase 4)
- AKR1B1 (aldo-keto reductase family 1 member B)
- ZYX (zyxin)
- ABCA6 (ATP binding cassette subfamily A member 6)
- FCGR2C (Fc gamma receptor IIc (gene/pseudogene))
- FAM153A (family with sequence similarity 153 member A)
- CHMP6 (charged multivesicular body protein 6)
- KIAA0509
- PFKL (phosphofructokinase, liver type)
- ZSCAN12 (zinc finger and SCAN domain containing 12)
- YJU2 (YJU2 splicing factor homolog)
- BHLHE40 (basic helix-loop-helix family member e40)
- HCN2 (hyperpolarization activated cyclic nucleotide gated potassium and sodium channel 2)
- ARHGAP25 (Rho GTPase activating protein 25)
- ATP5F1D (ATP synthase F1 subunit delta)
- HLA-DMA (major histocompatibility complex, class II, DM alpha)
- BAHCC1 (BAH domain and coiled-coil containing 1)
- LINC01565 (long independently transcribed non-coding RNA 1565)
- ACSBG1 (acyl-CoA synthetase bubblegum family member 1)
- PPWD1 (peptidylprolyl isomerase domain and WD repeat containing 1)
- CTAG2 (cancer/testis antigen 2)
- AURKA (aurora kinase A)
- APOE (apolipoprotein E)
- EVL (Enah/Vasp-like)
- FAM149B1 (family with sequence similarity 149 member B1)
- LOC100505650
- ANKRA2 (ankyrin repeat family A member 2)
- BCL7A (BAF chromatin remodeling complex subunit BCL7A)
- HDAC6 (histone deacetylase 6)
- BCLAF1 (BCL2 associated transcription factor 1)
- OLFML2B (olfactomedin like 2B)
- ALX3 (ALX homeobox 3)
- CCL5 (C-C motif chemokine ligand 5)
- AMACR (alpha-methylacyl-CoA racemase)
- TSPAN4 (tetraspanin 4)
- HNRNPAB (heterogeneous nuclear ribonucleoprotein A/B)
- SH3BP5 (SH3 domain binding protein 5)
- EHMT1 (euchromatic histone lysine methyltransferase 1)
- ZNHIT2 (zinc finger HIT-type containing 2)
- ABCA5 (ATP binding cassette subfamily A member 5)
- ELF4 (E74 like ETS transcription factor 4)
- CEP85 (centrosomal protein 85)
- ATF5 (activating transcription factor 5)
- ALG12 (ALG12 alpha-1,6-mannosyltransferase)

Set: CPC013 HCC515 6H-BRD-K19540840-10.0
